Experiment: ZNF589 SIRNA MDAMB231 HUMAN GSE79586 RNASEQ UP
Species: Homo sapiens
Database: ChEA3 benchmark signatures
Content: genes that go up after a single transcription factor is knocked out, knocked down or overexpressed (GEO study)

Genes (322):
UBC API5 SRPRA RPL41 HYOU1 PICALM RPLP0 AFAP1 ANKRD52 SERBP1 PPIF VCL ANXA5 EIF3C EIF3I PPP1R14B GRB10 DDAH1 RHOC LDHA ASPH RCAN1 RPS3A GALNT10 NIBAN2
RPS21 PXDN CDC42EP2 AP2B1 RPL8 EIF4A1 EMP1 SH3KBP1 ITGA6 KLHDC3 PPIA ARPC1A TMSB10 COLGALT1 KRT8 UBE2H COL5A1 PLAT OTUD4 FLNB KIF1C PTP4A2 ATP2A2 PRRC2C UBA52
ADAM9 RPS27A KRT19 RPS5 SEC61A1 SQSTM1 EPG5 FRMD6 YWHAG ITGB1 SEC23A CCT5 CDV3 RPL27A LGALS1 HSP90AB1 EGFR MORF4L1 SDC4 RPS25 NACA EPHA2 OAZ1 CCT6A PAPOLA
CANX PSAT1 IPO7 RPL6 MAP2K3 DYNC1H1 HSP90AA1 RPL14 FLNA RPS7 RBPJ UAP1 CCT3 RPS2 PHLDA1 STK40 PVR PTPRK ITGA3 EIF3E JPT1 WDR1 IRAK1 RPL35 ANXA1
HUWE1 RPS24 GMFB SH3GL1 MSMO1 RPSA ARF4 CSDE1 TPM4 SRPK1 CARS1 EEF2 RTN4 GARS1 TRAM2 PKM NT5E ARPC2 BCL2L1 TNRC6A SLC1A5 MT2A IARS1 TWF1 TMED10
PDIA4 MCFD2 RPL36AL PALM2AKAP2 ALDOA ETS1 ATP5F1B ADAM19 S100A6 RPL7A ITGA5 SSR3 HMGA2 VDAC1 COTL1 MYC CD74 CCT2 RPS19 XPOT PGAM4 NUCLEOLIN INSIG1 ANXA2 SLC25A21
RPL19 RPS10 PGM1 RPS13 MET STAT3 SSR2 PMEPA1 PABPC1 YWHAE DDX21 RPL9P8 LDLR GNAI2 SLC22A5 SERPINE1 RPS16 YBX1 DHCR7 EHF SLC25A3 EIF2S2 LAMB3 CFL1 TPD52L2
TFRC RPL32 FLII ASNS DNAJB6 P4HB PPP1R18 EIF4G1 NRBP1 LAMC2 ABCE1 EEF1G PEA15 RAN MTMR2 ITGA2 AVL9 NOLC1 RNASE1 FKBP1A CAVIN1 EIF1 HSPA8 RPL18A FTL
MARS1 SLC2A3 MTRNR2L12 ZFAND3 COL4A1 TXN SETD5 PSMD2 S100A9 RPL36 GAPDH TPM3 TPI1 IL6ST SMURF2 HMGA1 PLAU VARS1 FERMT2 KRT80 EIF3B RPL4 CAPN2 RPL15 WARS1
MYL6 RPL26 RPS6 CLIC1 NAMPT RPL18 CALR LDHB RPL12 PSMB2 CDCP1 RPL13A EFCAB14 S100A10 AHNAK2 RPS18 DSTN PLIN3 RPS3 PHB1 RNASE12 DDOST EEF1B2 NME2 CNOT12
MSN CYCS RPL30 FTH1 RACK1 PPIB CYP51A1 NHERF2 RPS23 BTN3A3 ACTB BZW1 S100A11 STT3A RPL3 HSP90B1 RPLP2 EIF4G2 YWHAZ PDIA3 UBE2D3 RPL21 PLEC NPM1 RPS15A
CCN1 MTDH ILK MRFAP1 CNN2 MAPRE1 EFHD2 RPL29 IER3 RPL5 HNRNPC THBD GPX1 CXCL8 EHD1 ECE1 SND1 SLC6A6 PFKP TARS1 HSPA9 EZR FOSL1 ANXA6 LRRC59
HLA-DRA HM13 COL4A2 ACSL4 MANF ARHGDIA MICAL2 QSOX1 TGFBR2 DUSP5 UBE2V1 PFN1 HDGF EIF5A RPL27 CAP1 DPP9 FLNC SLC7A1 EPRS1 CORO1C EI24
